Usp7 (DataSet_11_287)
Mus musculus, KnockTF

Method: differential expression after knockdown or knockout of a transcription factor or cofactor; direction is not given

Most changed genes, in the source's order (200):
Slfn2 Tdpoz3 Usp17la Zscan4d Cd200r1 Zfp352 Usp17lc Apol7b Usp17lb Usp17le Klhl6 Me3 Zscan4f Lmx1a Nrsn1 Phf11a Chrm3 Gabra1 Zscan4c Cd163 Tmem92 Ubtfl1 AU015228 Trim75 Sp110
Ccl3 Rdh1 Inpp4b Dcc Col6a1 5031410I06Rik Tdpoz4 Bex6 Abcb5 Usp17ld Cpb2 Clec10a Gm17019 Glis1 Alyreffm10 Cacna1s Rab3c Sfta2 Gm5114 Hs3st5 Sp140l2 Ankrd22 Duxf4 Gm13498 5430402O13Rik
Rbms3 Adh7 Cntnap3 Trabd2b Stk32c Drd3 Serpinb1c Klrb1 Slc34a2 Duox2 Spesp1 Ccser1 Slc9a9 4930579F01Rik AU019990 Ednrb Fgf1 Rdh9 Spmip4 Usp9y Pclo Gm5800 Kcne1 Zfp560 Pgcka1
Popdc3 Vcam1 Speer4a1 Cd200r2 Abcg3 Cpxcr1 Dema1 Fam124a Gm4847 Mecom Prkch Fat3 Nav3 Traf1 Adamts1 Spock3 Msmb Hdc Lin7a Nxf2 Mir138-1 Glra2 Pdgfrl Tmem215 Alppl2
Pdlim3 Dlgap2 Lgals4 Arg2 Vstm2b Gm4285 Arhgap36 Hoxd11 Ephb1 Sytl2 Agap2 Pramel7 Echdc3 Frmpd1 Tex16 Wdr27 Syt17 Vmn2r115 Ctf2 Foxa1 Prkg1 Slc25a31 Meox2 Defa26 Usp26
8430437L04Rik Taf7l D930028M14Rik Nrxn3 Crx Bmper Creb5 Speer4a2 Abca17 Pkhd1l1 Gm11545 Nrtn Adamts19 Naalad2 Adad1 Vsx1 Hspb3 Atp8b1 Rad21l Sh3kbp1 Col12a1 Gabra4 Antxr1 Adamts5 Sp140
Oog4 Mei1 Ddr2 Plcl1 Slc4a4 Lhx1 Gpr176 Pou6f2 Sycp2 Ceacam19 Vgll1 Fam151a Cdh12 Chsy3 Apol7e Cyp4f15 Hpse2 Neto2 Cypt3 Il18rap Rfpl4 Abcc8 Hoxd1 Unc5c Gm1527
Stox1 Gdpd4 Epm2a Ppargc1a Cebpa Lonrf3 Ros1 Tsga8 Kcnmb2 Rgs4 Foxc1 Gm20611 Pax3 Grik2 P4ha2 Zfy2 Fstl3 Mir141 Gm11426 Fam186b Thbs1 Bnc1 Cr2 Trim43c Insm1
